Phenylephrine (hydrochloride)_J82
Homo sapiens, Harmonizome dataset Tahoe Therapeutics Tahoe 100M Perturbation Atlas

Phenylephrine (hydrochloride) perturbation in J82 cell line (Tahoe Therapeutics)

Set type: drug perturbation
Association: gene-drug perturbation associations by differential expression of gene following drug perturbation
Measurement: gene expression by RNA-seq

Increased expression (100):
ATP13A3, NAMPT, PHLDB2, AKAP12, HSPA5, PALM2AKAP2, HSP90B1, ETS1, HIF1A, FNDC3B, SOD2, ARFGEF2, PLOD2, ZEB2, ZNF841, ANXA1, MT1X, NUP153, CANX, IL6ST, RBM39, RAD21, IL1RAP, CXCL8, UBA6,
ELL2, FAR1, PDS5B, AGTPBP1, COPB1, SPAG9, DENND4C, TNPO1, DPM1, UGCG, PTPN1, TPD52, PPME1, PRKDC, TXNRD1, ZNF292, GNAI3, GMPS, PIAS2, GOLGA4, MMP12, HLTF, TFG, USP9X, IPO7,
TMEM41B, CUL4B, SNX4, AGFG1, SLC12A8, BASP1, ECT2, ARF4, MARCHF6, NCKAP1, SRP54, CKAP5, NIPBL, ITGB1, ZC3H11A, ANKRD28, ATAD2, UBQLN1, SUCO, HEG1, ANXA5, BHLHE40, PDIA3, FXR1, HELZ,
NOP58, WRN, NUP58, AHNAK, ANKRD10, NEK7, NPEPPS, TMEM39A, TMSB4X, LNPK, WTAP, WAC, SEC31A, SPTY2D1, ARRDC3, CSE1L, PDE10A, ANLN, LIFR, ECPAS, PTPN12, ZMYM2, PNPLA8, FNDC3A, CLTC

Decreased expression (100):
- HLA-B (major histocompatibility complex, class I, B)
- FTL (ferritin light chain)
- IGFBP3 (insulin like growth factor binding protein 3)
- MT2A (metallothionein 2A)
- NALF1 (NALCN channel auxiliary factor 1)
- GAPDH (glyceraldehyde-3-phosphate dehydrogenase)
- RPL35A (ribosomal protein L35a)
- TMSB10 (thymosin beta 10)
- VIM (vimentin)
- RPS6 (ribosomal protein S6)
- FN1 (fibronectin 1)
- NDRG1 (N-myc downstream regulated 1)
- PHACTR1 (phosphatase and actin regulator 1)
- TPT1 (tumor protein, translationally-controlled 1)
- ACTG1 (actin gamma 1)
- POTEF (POTE ankyrin domain family member F)
- INTS6 (integrator complex subunit 6)
- RPLP2 (ribosomal protein lateral stalk subunit P2)
- ABI3BP (ABI family member 3 binding protein)
- EXT1 (exostosin glycosyltransferase 1)
- HLA-A (major histocompatibility complex, class I, A)
- PKM (pyruvate kinase M1/2)
- MARCKS (myristoylated alanine rich protein kinase C substrate)
- PTMA (prothymosin alpha)
- YWHAB (tyrosine 3-monooxygenase/tryptophan 5-monooxygenase activation protein beta)
- RPS8 (ribosomal protein S8)
- RPS3 (ribosomal protein S3)
- ZSWIM6 (zinc finger SWIM-type containing 6)
- TPM1 (tropomyosin 1)
- TLE4 (TLE family member 4, transcriptional corepressor)
- RPS13 (ribosomal protein S13)
- RPLP1 (ribosomal protein lateral stalk subunit P1)
- MAP1B (microtubule associated protein 1B)
- S100A10 (S100 calcium binding protein A10)
- PODXL (podocalyxin like)
- RPL37 (ribosomal protein L37)
- HSP90AA1 (heat shock protein 90 alpha family class A member 1)
- SPOCK1 (SPARC (osteonectin), cwcv and kazal like domains proteoglycan 1)
- RPL31 (ribosomal protein L31)
- LPP (LIM domain containing preferred translocation partner in lipoma)
- RPS19 (ribosomal protein S19)
- RPL23 (ribosomal protein L23)
- SIPA1L3 (signal induced proliferation associated 1 like 3)
- ENO1 (enolase 1)
- ENO2 (enolase 2)
- RPL37A (ribosomal protein L37a)
- GNAS (GNAS complex locus)
- CAVIN1 (caveolae associated protein 1)
- SEMA5A (semaphorin 5A)
- RPL5 (ribosomal protein L5)
- ASPH (aspartate beta-hydroxylase)
- HMGA1 (high mobility group AT-hook 1)
- ANKRD11 (ankyrin repeat domain 11)
- RPL28 (ribosomal protein L28)
- RPL11 (ribosomal protein L11)
- TIMP2 (TIMP metallopeptidase inhibitor 2)
- WSB1 (WD repeat and SOCS box containing 1)
- VCL (vinculin)
- GNB1 (G protein subunit beta 1)
- S100A6 (S100 calcium binding protein A6)
- RPS23 (ribosomal protein S23)
- WNT5B (Wnt family member 5B)
- PFN1 (profilin 1)
- NAV1 (neuron navigator 1)
- HSPD1 (heat shock protein family D (Hsp60) member 1)
- RPS24 (ribosomal protein S24)
- NUCKS1 (nuclear casein kinase and cyclin dependent kinase substrate 1)
- NAV2 (neuron navigator 2)
- RPS17 (ribosomal protein S17)
- EIF1 (eukaryotic translation initiation factor 1)
- RPL7A (ribosomal protein L7a)
- RPS25 (ribosomal protein S25)
- COL5A1 (collagen type V alpha 1 chain)
- ITGA3 (integrin subunit alpha 3)
- RPS29 (ribosomal protein S29)
- RACK1 (receptor for activated C kinase 1)
- RPL27A (ribosomal protein L27a)
- CENPF (centromere protein F)
- RPS21 (ribosomal protein S21)
- HMGB1 (high mobility group box 1)
- RAB7A (RAB7A, member RAS oncogene family)
- PLSCR1 (phospholipid scramblase 1)
- FLNA (filamin A)
- EEF1D (eukaryotic translation elongation factor 1 delta)
- RPL34 (ribosomal protein L34)
- TUBB4B (tubulin beta 4B class IVb)
- RIGI (RNA sensor RIG-I)
- SMC4 (structural maintenance of chromosomes 4)
- RPS20 (ribosomal protein S20)
- HERC4 (HECT and RLD domain containing E3 ubiquitin protein ligase 4)
- IFITM3 (interferon induced transmembrane protein 3)
- F3 (coagulation factor III, tissue factor)
- AGAP1 (ArfGAP with GTPase domain, ankyrin repeat and PH domain 1)
- RPL7 (ribosomal protein L7)
- RPS27A (ribosomal protein S27a)
- RPS16 (ribosomal protein S16)
- UACA (uveal autoantigen with coiled-coil domains and ankyrin repeats)
- PTPRF (protein tyrosine phosphatase receptor type F)
- SEPTIN9 (septin 9)
- ANXA2 (annexin A2)
